Organism: Homo sapiens
Source: Enrichr library RummaGEO DrugPerturbations 2025
Set type: genes differentially expressed after treatment with a drug or compound
Resource: https://rummageo.com/

Up-regulated or higher (6):
- ALK (ALK receptor tyrosine kinase)
- PHGR1 (proline, histidine and glycine rich 1)
- CHRNA6 (cholinergic receptor nicotinic alpha 6 subunit)
- HSPB7 (heat shock protein family B (small) member 7)
- SLC24A3 (solute carrier family 24 member 3)
- TKTL1 (transketolase like 1)

Gene set: GSE102880 0 V 1 PILOCARPINE HUMAN
Study: GSE102880
